# STAT1 (DataSet_01_154)

Organism: Homo sapiens
Source: KnockTF
Method: differential expression after knockdown or knockout of a transcription factor or cofactor; direction is not given

Most changed genes, in the source's order (500):
AS3MT, FNDC4, COL9A3, SVOPL, BARX1, DSP, EMX2, LGALS12, HCK, FAM124B, OR2F2, LOC400548, RP1L1, CFAP126, NNMT, LOC145845, GOLT1A, CHAC1, WFDC12, FGFBP1, GLDC, MIR622, RAB4B, DNAAF8, ADCY4,
ADCYAP1, CSN3, HYMAI, GIMAP4, ACTL7B, KLK14, KRT1, SOHLH1, HPDL, SEMA6C, HCP5, SELL, PTCRA, GARIN5A, RAG1, ONECUT3, CES1P1, GARIN2, GPR171, ORM1, CNKSR1, TDRD9, GRP, SPINK2, GRK7,
SLC17A9, CPN2, PCK1, CKMT2, GJB5, SPP2, CRCT1, PIK3CD-AS1, CD38, TMPRSS11D, ECRG4, RAG2, ARNT2, FOXB1, ANKRD31, VPREB1, GPR32, GGTLC2, CAPN9, FAM30A, DOC2B, CHST6, LOC388942, POU5F2, GZMA,
GSTT2, GABRR3, GUCY2C, SOX3, KL, NPB, TKTL1, C9, IRS1, NTF3, CLDND2, CEMP1, CTTN, SUN3, SFTA2, RGL3, SELP, SERPINB2, VSIG4, ADM, SCGB3A2, MAP1LC3B2, GPR37, TSPOAP1, CARD16,
C11orf96, ID2, MAS1L, SP5, CTTNBP2, HPD, PSG3, H2AC15, FGF20, POLR3E, HPSE2, ICOS, LRRC4B, GSC2, ZACN, CTSH, CD84, AFAP1L2, PCSK1N, CLDN9, MPP3, ARRDC3, FNDC8, TNFSF10, CYP2A7,
TEX55, METTL27, EFEMP1, GUCY2F, WWC2, GIMAP7, ZMAT4, RPL13AP17, LRRK2, SLC16A9, RHBDL1, RNF112, SLC30A3, ANXA1, UNC5A, MMP13, MFSD6L, HRCT1, SPINK5, CNGA3, SORCS3, RAPSN, MAMDC2, LINC01587, MPIG6B,
ARID5B, IQCF5, LY6G6E, ABTB3, CD5L, GZMK, MYL1, ZNF835, LOC284788, ACCS, ARRDC4, GIMAP2, PLA2G7, GSTA3, ALLC, CCDC110, PCDHGB6, ATCAY, PON3, CYS1, SPACA9, CXCL16, FAM167A-AS1, ENDOU, SDR9C7,
MAEL, MIR34A, ZCCHC13, GC, DDN, APOA5, TRPV6, GAPT, HCRTR1, ID2B, FZD6, GAS7, LGI1, S100A12, CD40LG, NXPH1, STAU2, MACROH2A2, BCL2A1, HRC, GBGT1, LYPD3, SAMSN1, EMX1, INSL5,
PTCH2, LYVE1, CIMIP5, SLC19A4P, EGFLAM, KIF12, STAT5A, OR10J1, NHSL2, OPN4, DAB1, NID2, MAPK8IP1, KRT79, MS4A7, PAPOLB, CARD6, IGFBP1, LGR6, SPI1, RPE65, ADAMTS1, RANBP3L, CCDC70, DMRTA1,
TMEM150C, CHSY3, SEMA4A, MYO1F, RAB21, THEM5, ZNF521, COL17A1, RFPL1S, CD69, LRRTM1, SLC6A12, SESN2, CXCL10, PPP1R16B, CD300LB, TTC16, LOC339803, GLTPD2, MMRN1, POU2AF2, WNT11, RSPO3, CDH7, NEGR1,
CSRP3, LIM2, PPL, RXFP3, STAT1, COX17, UTS2R, PRDM9, MYO1G, CD82, VIPR1, FOXL2, GPR31, HHLA1, TM4SF4, TLR10, NXNL1, CD52, AQP11, LOC338963, NETO1, LOC100131347, OR1F2P, LMTK3, IGFBPL1,
CHAT, KIF17, CA5A, H2BC13, LDHC, SPRED1, PNPLA5, SYBU, KCNA3, STC2, PTPRH, GPA33, NGFR, HPGD, LFNG, KRTAP4-12, ELANE, DAPL1, ACSBG1, SLC5A2, ANKRD37, GRHL3, KRT6A, LINC01551, TAS2R1,
BCO1, RAP1GAP, RASGRP2, ATP9A, AADAC, SLC45A1, GKN2, PAK6, CYP4F8, IQGAP2, DMRTB1, OTC, PCDHGC5, FOLH1, SPOCK1, AKR1C3, DNAI2, PALM3, CNTNAP1, HTR1D, SLC30A10, H3C8, CCL25, RHBG, SERPINA6,
OOEP, NDST3, GJB2, MEX3B, FLRT1, MUSK, PREX2, ZCCHC14, CCN1, MAN1A1, SNORA37, GDF5, IFI44, GPR18, CASP5, AKR1B10, SIRPG, PAEP, LBP, SLC12A5, SERPINB8, CIB4, KRT27, GPR68, DPYSL5,
B3GALT5-AS1, CYP1A1, CNIH3, SLC22A2, ZNF750, TENT5B, SH3TC1, ENPEP, GNAO1-AS1, TEF, MX1, RAP1GAP2, FAM171A2, CCRL2, PALM2AKAP2, LOC100499194, AIM2, CLDN5, SHISA3, TRIP10, C12orf56, A4GALT, OMP, ARSI, SYCN,
SPAG11A, TENT5C, IGLL1, SPRR2B, KRT2, DBIL5P2, DYDC2, ARX, ANGPT4, NOXO1, TMEM150B, FLT1, TRPM5, RAPGEFL1, H3C1, TFPI, TEX28, ARL4C, NSG2, WIF1, POU6F2, SLC7A11, CRYGN, ZNF280A, MX2,
SERPINA5, RAVER1, HEMGN, ACOX2, TSPYL6, ZNF137P, TNIK, PPFIBP2, AKAP19, GRAP2, CD226, HNRNPA3P1, CYP2J2, XBP1, GP6, AHR, CD3E, TMT1A, CEBPE, LYPD6B, LBX1, BANF2, STAT3, OLIG2, PKD1L1-AS1,
MGAM, HSD17B2, PCDHGB8P, MYO5B, SLC7A7, C9orf152, PECAM1, FAM50B, SMOC2, KRT83, P2RX7, TM7SF3, KCND1, SPMIP3, ATP6AP1L, HIPK4, STK31, CCDC121, OR1F1, TTC28, CLDN16, PLP2, FPR1, EDDM3B, BRD7P3,
NRG4, DDX43, NNAT, PSG7, RBP5, IGLL5, CORO2B, NEUROD6, CRYAA, PROK1, KIAA1191, ADAMTS16, NKD2, LTC4S, CHRNA9, CX3CR1, TMEM26, BHLHE40, GDPD2, TMEM220, PXDNL, ZNF683, HLF, CST5, CARD18,
TNS2, DDX4, KCNK9, ATAD3C, F10, ARL11, IDO1, PUDP, KCNH2, RRAS, HAND1, HOXD11, PDE6C, ATXN3L, NOTCH3, TDRD6, AKR1D1, TRIM63, ALX4, CCDC68, ANAPC13, CLEC4G, NKAPP1, ATOH1, FSTL1
